Set: GSE209601_2_v_1_mef2a_human
Species: Homo sapiens
Database: Harmonizome dataset RummaGEO Gene Perturbation Signatures
Description: ac16 wt mef2a cell line vs ac16 ddx41 ko mef2a cell line (RummaGEO, )
Study: GSE209601
Link: https://rummageo.com/term-search?q=GSE209601
Set type: gene perturbation
Association: gene-gene perturbation associations by differential expression of genes across RNA-seq samples from NCBI GEO
Measurement: gene expression by RNA-seq

Increased expression (506):
VGLL3, TENT4B, P2RX6, SPOCK1, ARHGAP18, MRPL12, HID1, IARS1, COL4A1, CHMP1A, BCAT1, IPO4, PRR11, TEX15, PWP2, RSU1, NF2, RABEPK, PATZ1, EIF3D, TSPYL5, CSRP1, SSRP1, CCT8, POLR3H,
VTA1, GNA12, CD248, FUBP1, ITGA11, METAP1, PEG10, ASNS, SYTL2, DNAJA2, EEF1A1, DDX19B, AATF, ZDHHC8, SLC25A1, GDF6, RRP7A, FOXO3, TIMP3, PRICKLE1, CBX6, CDH11, NCK2, HSP90AB1, TXN2,
ST6GALNAC5, COCH, DHODH, LRRC8D, PPM1L, ACSL3, SPECC1L, ST6GAL2, CAVIN1, CAV1, OR52E6, YWHAH, ATP11C, CCBE1, PPP1R9A, VCP, GLG1, MMP2, CDC42EP1, NECTIN3, TAGLN, SELENOI, ACTR2, GALNT3, SCN2A,
GSTT1, CMSS1, RTCB, GPT2, PXDN, NDUFAF8, SHCBP1, PITPNB, NIPSNAP1, MCM5, MIURF, CSNK1E, U2AF1, SULF1, OR51E2, ACTG1, ITFG1, LAMA4, AOPEP, FABP5, RIOX2, GCNT2, THY1, AP1G1, MSI2,
SYNCRIP, IPO5, TM7SF2, MAP4, ATP5MC1, CDK15, NECTIN1, FUT4, VCAN, GYG2, DDX42, RANBP1, WWC2, ADM2, PARVB, IFT27, MTHFD2, DKC1, RFT1, PHC1, EML4, PABPC4, PRKAR1A, BNC1, HPS4,
JAM2, ALDH1B1, FAM117A, SMTN, MORF4L1, APRT, THOC5, WNT5B, CBY1, TOMM70, DSE, FMN1, DDX1, ST13, RGS4, XBP1, LAYN, GNG12, DHX36, TFG, PSME3IP1, COA4, FAM50B, SLC6A6, TBC1D2B,
CEP290, CTNNAL1, SLC39A14, FAM13C, GOLGA2, UTP4, PDIA6, UQCR10, EIF3F, HMGXB4, CARNMT1, CREB3L2, NRP2, ZNF280B, RRS1, ANKRD28, PHETA2, MAPKAP1, MRPL3, PLS3, TBC1D1, BYSL, EIF3L, TUBB, NDUFAF1,
TCF20, THOC7, SPOCD1, ADORA2A, NOP14, SRSF1, CC2D2A, MRPL19, WDR4, ZNF93, PYCR1, MBNL1, FANCD2, RPL12, TANC1, PHGDH, G0S2, RFWD3, DGCR2, BRD7, RPL10A, HOOK3, SLC7A11, SH3RF1, CTNNB1,
TGFB2, EDIL3, WDR17, SERBP1, DUT, RNF20, ERLIN2, TRMT2A, CLTCL1, ABCA8, CTNND1, GOLM1, DDR2, ISCA1, SQLE, QNG1, ATP1B3, GYG1, ARFGAP3, VPS35, DAB2, BRCA1, DCBLD1, VCL, MAPK1,
MECOM, ZNF454, SPATC1L, ADAM19, WDR43, BOP1, DPYSL3, PRKCA, COMT, ODF2, NIPBL, MVD, STEAP3, GJA1, FOCAD, FOXRED1, ASB1, LATS1, COL4A2, ANXA2, GARS1, RUSF1, CDH18, SMU1, STAT5B,
ANXA8L1, SF3B3, BZW2, ANXA1, CCDC8, ALDH1L2, EPAS1, COL6A1, TCAF1, RBL2, PON2, GLUL, USP32, CHPF, ATF4, MLH1, RRP9, SOAT2, MYL9, RAD51C, STAT5A, SNAI2, QARS1, CABIN1, SEPTIN11,
LYPD6B, UFD1, AARS1, NETO2, MRPL50, CASC3, NAA50, DHCR7, SLC25A21, ZC3H7B, SLFN11, UTP6, MAST4, MXRA7, SCARA3, NSD2, STIP1, GCSH, TFIP11, SRRD, DEPDC5, LRRFIP2, CHCHD7, GNL3L, TXNDC5,
SERPINA2, EEF1B2, TGFBR2, ADGRL2, SGSM3, ACO1, SNTB2, LASP1, ACLY, CAPN2, LMBR1, LRIG1, ALX1, FANCC, CCT5, B4GALT1, SLC7A1, CCT7, TRABD2A, MBTPS1, EPHA3, PRSS23, COTL1, EI24, ADAM9,
HYOU1, PAFAH1B2, RPL4, ADSL, FRMD6, RUVBL1, RCN1, ALPK2, SEC11A, SATB1, SYNGAP1, PPM1E, SREBF2, TTLL12, ETS1, MOK, PALS2, CMC1, AMPD2, TRMU, IGF2BP2, UBQLN1, CALD1, NEK6, MARS1,
GPSM1, PAK1IP1, RTL10, BRIX1, YARS1, ADAT1, PLXNA1, HSBP1, INHBB, LGR5, HSPA5, PRR14L, SLC2A11, KLF9, GJD3, WDR1, NEO1, TUB, NIP7, TAB1, BTG3, HSPA8, ZDHHC24, TPM4, ACTA2,
GOT2, CCDC117, ATP6V1E1, HMBS, RPL15, FIBIN, TFRC, PKP2, ACO2, PES1, RAI14, CCDC3, EEF1G, C1orf115, FBLIM1, ADAM23, SNAP29, HMGCS1, BEND3, UBE2L3, HDHD5, C17orf75, PEX26, DDX56, TENM2,
LRRC17, GREM1, TOB2, PXK, DDX6, SLC25A17, RPGRIP1L, PSMD11, PNMA6A, PNPLA3, UTP20, KIF5C, EIF3C, JCAD, ATXN10, SLC38A1, TJP2, PALM2AKAP2, NRG1, EHD3, SGPL1, TARS1, TRABD, CDCP1, PSMD1,
VAC14, KLHL4, EIF2AK4, TAF15, NPTN, MAP3K20, NMD3, MYEF2, FAM167A, GALNT15, SH3PXD2B, PRPF19, IGFBP4, NDC1, LOX, TRAK1, ZBED4, HAPSTR1, CSPG4, PTPRG, FTSJ3, ZSCAN18, URM1, PPIL2, PDHB,
KLHL36, DNAJC5, NUP50, GLIPR1, UTP18, LOC102724560, IMPDH2, PPIB, XRCC6, GCAT, TGFBR1, MICALL1, RANGAP1, SUN2, CA12, POLR2C, EEF2KMT, CXCL12, KRT19, RAB32, NUS1, SMAD3, ITSN1, SRPRA, BCOR,
NOP56, NAGA, SNU13, AP1B1, GNPAT, JAM3, RPS2, ORC3, CCDC6, NFATC3, DDTL, SSPN, CRKL, MYC, HDDC2, TACC1, TPM2, POLR2F, ZNRF3, SEPTIN9, TOMM22, PSMD2, BAG2, HERPUD1, PSAT1,
MICAL2, FBXO7, PACSIN2, CEMIP, HDGFL3, DESI2

Decreased expression (241):
AACS, ABCA3, ABCA7, ABCB9, ABHD4, ACADVL, ADA, ADAM33, ADAMTSL4, ADGRE5, AGFG2, AIF1L, AP1G2, APLP1, ARHGAP40, ARHGEF10L, ARID4B, ATG9A, AURKAIP1, AURKB, BEX2, BMF, BSDC1, BSG, BTG2,
CA4, CADM4, CCN5, CDK18, CDKN2D, CGREF1, CHD3, CHST12, CKS1B, CLEC1B, CLIC3, CLSTN1, CMC4, CNTROB, COQ8A, CPA4, CPZ, CRK, CRYAB, CTNS, CTSA, CTSD, DDX11, DDX24, DDX39A,
DDX41, DDX60, DECR2, DHRS3, DHRS7B, DMPK, DNAH1, DNAJB1, DOK7, DRG2, DVL2, DXO, EBI3, ECHDC2, ECM1, EEF1A2, EFNB3, EMC9, EML2, EPHX1, EPN2, ESPL1, FBLN1, FBXO39, FLCN,
FSCN1, FTL, FXR2, GIGYF1, GLYR1, GNG5, GNS, GPBP1, GPNMB, GPR108, GPR146, H2AC6, H2BC12, H2BC4, HCN3, HIGD2A, HOXA11, HSBP1L1, IFIT5, IGF2BP3, IGFBP6, ING1, ITPK1, JPH2, KANSL3,
KCNIP2, KDM2B, KIFC2, KLF5, KPTN, L1CAM, LAMA5, LGALS8, LIME1, LPIN2, LPIN3, LRRC75A, LSR, MACROH2A1, MAP3K12, MAPK7, MATN2, MBD1, MCOLN3, MEGF6, METAP2, MFAP4, MIER2, MIMS1, MIS12,
MPC2, MSLN, MTG2, MTMR11, MYL12A, MYL12B, MYO1E, NACAD, NATD1, NBPF3, NCAPG, NDRG1, NDUFA13, NDUFA3, NEURL1B, NFATC2IP, NFATC4, NMNAT2, NPC2, NUDT19, OAZ1, OLFML2A, OLR1, OPA3, P2RX7,
PALM, PCDHGB4, PCDHGB5, PDIA5, PEAR1, PHF11, PIMREG, PITPNM3, PLD3, PLOD3, PLXNB3, PODXL, POLR1A, POLR1B, POSTN, PPFIA4, PPL, PPP5C, PREX1, PSME1, PTN, PXMP2, QPRT, RAB27B, RASA4,
RBM33, REPIN1, RHBDL3, RHOD, RNASEK, RNF167, RPS6KA1, SAE1, SCARB1, SCARB2, SCNN1D, SDC3, SDHA, SDHB, SEMA3B, SFRP1, SFTPA2, SLC16A4, SLC1A1, SLC25A11, SLC2A5, SLC49A3, SLC66A1, SOX15, SPSB3,
SRPX, STARD7, STK11IP, SUN1, SYNPO, SYT5, TBC1D9, TCEA2, TCF7L1, TEAD2, TECR, TFPI, THBS3, TINAGL1, TM9SF4, TMBIM6, TMCC2, TMEM205, TMEM9, TNK1, TNNT1, TOB1, TOP3A, TOR1AIP1, TPI1,
TRAPPC1, TRIM6-TRIM34, TROAP, TRPV2, TSPAN9, TUBA4A, TXNIP, UQCC1, VAT1, WHR1, YIF1B, YPEL3, ZNF395, ZNF608, ZNF75A, ZSWIM8
